interleukin-2_mouse_Cytotoxic T cell line_GDS3222_ligand:209
Mus musculus, Enrichr library Ligand Perturbations from GEO

Study: GDS3222
Set type: genes differentially expressed after treatment with a ligand
Resource: http://www.ncbi.nlm.nih.gov/geo/

Up-regulated or higher (317):
Skil, Bloc1s4, Smim30, Gm3150, Prkar1a, Spp1, Rgs18, P2ry14, Fam20a, Naf1, Cd55, Atp2b1, Morf4l1-ps1, Irf8, Arf6, Mdh2, Pdcd1lg2, Cd48, Rhox5, Eea1, Lcp1, Gm13363, Uqcrfs1, Gzmb, Rbmxl1,
Ccdc71l, Leprot, Rhoq, Jarid2, Hnrnpab, Slc39a6, Ap3s1, Tnfrsf18, Ddx39a, Wdr1, Srp14, Havcr2, Dennd3, Gzmf, Cbfb, Srsf2, Tafa3, Bhlhe40, Rplp1, Rps2, Tuba4a, Prpf38a, Gcnt1, Gcsh, Rpl7,
H3f3b, Nip7, Degs1, Klf7, Nfkb1, Tmed8, Mien1, Plekhf1, Speer1h, Hsp90aa1, Timm17a, Tmed2, Eef1a1, Golga7, Smim15, Rpl11, Eef1e1, Wsb1, Eomes, Rfc3, Mgat2, Kpna2, Prkcq, Slfnlnc, Cycs,
Rps4x, Ran, Tnfrsf11b, Lilrb4a, Psmd14, Actb, Wnk1, Cndp2, Sft2d1, Ier3, Nop56, Erh, Arpc4, Lamtor3, Usp39, Eif1, Osm, Rps29, Casp8, Dcaf13, Rps5, Nme1, Eif5a, Akr1c12, Morf4l2,
Fbxo28, Gcnt2, Rap1b, Fam98a, Ptpn12, Rybp, Gm8267, Tspan13, Rabgef1, Rbms1, Trappc6b, Odc1, Tes, Yrdc, Pfn1, Ywhah, Gm6788, A130040M12Rik, Trgv3, Tomm20, Rhob, Zbtb32, Pak1ip1, Slc7a5, Ddx5,
Bcl3, Hk2, RAB1, E430024C06RIK, Dusp14, Furin, LOC100048552, C78339, Itga6, Lnx2, Actr2, Dnaja1, Gvin1, Fus, Bcl2l1, Sgk3, Pcbp1, LOC100044627, Hnrnpk, Rnf180, Cdk6, Rras2, Gm7334, Jpt1, Znrf2,
Pcna, Arl1, Timm23, Socs1, Capza2, Myc, Coq10b, Mapkapk3, Errfi1, Rps27a, Rheb, Vdac2, Eif4a1, Brix1, Ptpre, Gmppb, Eif1ad6, Gm2710, Dusp5, Abcb9, Lrp12, Rps24, Cytip, Il24, Cnbp,
Arln, Tsr1, Txndc9, Igtp, Taf9-ps, Prf1, Ptger4, Metrnl, Mt2, Srp54a, 3930401B19Rik, Gnl3, Phlda1, Bzw1, Rbbp7, Utp4, Ppp1r3b, Il2rb, Bambi, Resf1, Selenos, Rars1, Cox17, Septin9, Nop58,
Mycn, Timm10, Socs2, Gm13430, Trgv1, Tuba1c, Larp1, 2410004B18Rik, Eif6, Cmtm6, Nab2, Socs3, Manba, Uso1, Pecam1, Cysltr1, Kras, Arl4c, Mmadhc, 1200015M12Rik, Pim3, Tbc1d2b, Gpd2, Larp4, Socs6,
Ctla2a, Ranbp1, Csrnp1, Tent5a, Eif4e3, Ly6c1, Chchd4, Ythdf2, Cct6a, Sub1, Dusp1, Dock10, Actr3, Cpeb4, Pmaip1, Fcer1g, Ptpn1, Hbegf, Gzma, Tnfrsf13b, Tuba1a, Rpl21, Fli1, Cct2, Arf4,
Vamp3, Hspa5, Rps12, Batf3, Ncoa3, Rplp0, Azin1, Fosl2, Srsf9, Abhd17c, Anxa8, Eif1a, Csn1s1, Mdfic, Morf4l1, Psenen, Tnfrsf12a, Acp3, Ddx3x, Lasp1, Ifi35, Manf, Magohb, Pgs1, Myl12a,
Cish, Serpina3g, Cltc, Mat2a, Pim1, Clnk, GM19420, Srsf5, Nup62, Tmem165, Xbp1, Rrs1, Trim16, Ccnd2, Sec24a, Adam19, Rpl13a, Lrrc8c, Cct7, Sprtn, Pprc1, Nab1, Nabp1, Cdca4, Adrm1,
Nme2, Lta, Psmd12, Actr3b, Cited2, Il2ra, Rpl4, Eif4a3, Nifk, Gadd45g, LOC381765, Itk, Krtap13-1, Chsy1, Calm1, Jund, Mex3c

Down-regulated or lower (283):
Haus8, Cblb, Rpl26, Rbm7, ADSS, 2410006H16Rik, Klhl30, Hexa, Ctnnb1, Eif3j1, Phf10, Ctsd, Grn, Ypel3, Gm16374, H2bc22, Prpf8, Klrb1b, Osbpl2, Rpl34, Atp5pf, Eif2ak3, Tsc22d3, Ech1, Npm1,
Tmem119, Srp68, Rp9, Eno1b, Slc38a2, Ddit4, Adcy7, Gm4354, Trp53inp1, Natd1, S100a4, Mars1, Prdm1, Dixdc1, Filip1l, Lag3, Nsun2, Scd2, Tpi1, Ormdl1, Eif3d, Ubc, Gyg1, H2az1, 2310061I04Rik,
Gm11702, Slc30a4, Ptpn22, Sqstm1, H2-Q6, Arhgap45, Chac1, Man2b1, Gpx4, Gltp, Rnf125, Heca, Samd9l, Cd96, Rnf167, Neat1, Sat1, Gm10335, Pabpc1, Cbx4, Pxn, Eif3f, Rassf5, Cpt1a, S1pr4,
Srrm2, Pnrc1, Grina, Ppib, Gpsm3, LOC100503055, Fkbp8, 5330426L24Rik, Ccng2, Dsc2, Gbp8, Def6, AI467606, H2-L, Parp16, Pglyrp1, Dapk2, Arid1a, Tjp1, Sorl1, Ca2, Arhgdib, H2-K1, Gnb2, B4galnt1,
Unc119, Eif4a2, Gstm1, Ythdc1, Tubb5, Myl6, Edem3, Vsir, Tagln2, Hip1r, Atf4, Pde3b, Wipf1, Mat2b, Pstpip1, Fgfr1op2, Jdp2, Cd52, Cox7a2l, Oser1, BC094435, Fcgr3, GM20253, Gpr160, Pebp1,
Rpl36, Tbc1d10c, Eef2, Herpud1, Tprg1l, Gm6402, Ube2h, Cnppd1, Rpl36a, Crot, H2-T11-ps, Myo1g, Sec61g, Dctn2, Bri3, Sh2d5, Impa2, Sap30, Ssxb1, Avil, Eid1, Crisp1, Prss22, Rplp2, Cdc42ep3,
Map1lc3b, Fbxl16, Rgs1, Cst7, Clk1, Ndufs2, Rasd2, Kdm3a, Itpr3, Ikzf1, Phlda3, Rbl2, Efhd2, Irf1, Rpl18a, Ctdsp2, Ncor2, Ssr3, Hilpda, Oga, Asns, Hdac7, Adam8, Sytl2, Smpd1,
Lax1, H2-Q7, Smim3, Malat1, Gzmg, Pbxip1, Nbr1, Cks2, Ifi30, Myb, Rps19, Ndufa1, Serpine2, Cdkn2d, Washc5, Ufc1, Anxa5, Rac2, Cox4i1, Mthfd2, Klf10, F2r, Supt4b, Zfp36l2, Itgax,
Sectm1a, Idh3g, Colgalt1, Flna, Jak1, Gm10709, Eif4b, Btg2, Sdf2, AW112010, Rpl38, Itgb2, Eeig1, Atp8b4, Dnajb4, Dennd4c, LOC100504949, Ndufa13, Rps6ka1, Rilpl2, Plcg2, Sash3, Ankrd37, Pfkm, 9630010G10Rik,
Abca2, Ctsw, Anxa1, Rsph3b, Crbn, Cop1, Rpl17-ps10, Tec, Stt3b, Smc4, Paip2, Mast3, Pik3ip1, Pkm, Mknk2, Trim13, Akna, Dnajc15, H2ac23, Slc3a2, Ctla4, Trim28, Frmd4a, Ube2v1, Ndrg2,
Gng11, Clta, Galnt7, Glrx, Exosc8, Shisa5, Tnip1, Rsrp1, Rpl28, Nupr1, Tor4a, Camk2g, Ampd2, Rps23, Cst3, Ndufb11, Gm4076, H2bc4, Txnip, Cops2, Thap11, Npc2, Saraf, Hadh, Slc2a1,
Zfas1, Il17ra, Gramd1a, Os9, Adgrg3, Selplg, Gpr87, Fxyd5
